Organism: Homo sapiens
Source: DSigDB
Evidence: expression signature from Connectivity Map microarrays

Down in HL60 cells (1):
- FGFR2 (fibroblast growth factor receptor 2)

Up in HL60 cells (2):
RPS11, FOSB

Down in PC3 cells (1):
DSPP

Up in PC3 cells (2):
FXYD3, UTP18

Compound: trichlormethiazide
